# Tnfaip8 Chemoresistance Erk Rac1 GSE154253 1

Organism: Homo sapiens
Source: Enrichr library RNAseq Automatic GEO Signatures Human
Set type: genes differentially expressed between conditions of a GEO RNA-seq study

Up-regulated or higher (250):
ABCB11, ACP4, ADAM7, ADAT1, ADCK1, ADSS2, AIFM1, AL078584.1, ALDH1B1, ALG1, ALKBH8, ALYREF, AMMECR1, AMOTL1, ANK3, ANKEF1, ANKRD18EP, ANTXR1, ARHGEF39, ARRB1, B3GALT6, BBS10, BCDIN3D, BMPR1B, C1orf116,
C22orf46P, C6orf120, CAAP1, CABLES1, CAP1P2, CARMIL1, CDC42EP3, CDCA7, CHAC2, CHDH, CLDN8, CLN6, CNTNAP2, COG2, CPSF6, CPT2, CYB5D2, CYCS, DARS2, DCAF6, DDX28, DFFA, DFFB, DHFR2, DHX58,
DLAT, DLEC1, DLK2, DTD2, DUXAP9, EDNRA, EEF2KMT, EID2, ELAC1, EMILIN1, EOGT, ESCO2, EXOC6, FAM114A2, FAM86B1, FAM86C1P, FAM86C2P, FAM86JP, FANCF, FBXO4, FDXACB1, FERMT1, FOXRED2, GART, GLYATL1,
GLYATL1P1, GNPNAT1, GRPR, GTF2A1, GTF2H3, GUCY1A1, GULP1, HEATR1, HENMT1, HMGN2P46, HNRNPD, HNRNPM, HOXA5, IARS1, IDE, IFT54, IFT70B, IGF2R, IL17D, IMPACT, INTS14, IQANK1, KAT14, KLHL1, KLLN,
LACTB2, LARP4, LBHD1, LCMT2, LCP1, LIAT1, LINC00680, LNP1, LPAL2, LYPLAL1, MAGEF1, MAP2K6, MARS1, MBLAC2, MCM3, MCM4, MFAP3L, MMACHC, MMP16, MOCS3, MPV17L2, MRPS17, MT-CO3, MT-CYB, MT-ND4L,
MYBBP1A, MYC, MYCBP2, NABP1, NSRP1, NSUN2, ORC5, PALS2, PANK2, PCYT2, PDE3B, PDSS1, PEX10, PFAS, PGBD4, PHOSPHO2, PIGM, PLA2G4F, PLPP6, PMEPA1, POFUT1, POLA1, POLR1A, POLR3B, POP1,
PPARGC1A, PPARGC1B, PPHLN1, PPIL1, PPL, PPP1R10, PRKD1, PRKXP1, PRMT3, PRMT6, PRR16, PRUNE2, PSAT1, PSD4, PSEN2, PSKH1, PYCR3, RAB23, RAB36, RBM45, REPS1, RGPD2, RGS4, RHBDF2, RIPOR2,
RP11-111K18.1, RP11-27I1.4, RP11-309L24.4, RP11-427P5.3, RP11-744K17.8, RPL22L1, RPP40, RPS3AP2, RRP15, RTN1, RUNX1, RUNX2, RUVBL1, SAMD15, SCLY, SCO1, SCRN3, SDSL, SELENOI, SEMA6A, SEMA6D, SFXN2, SLC22A2, SLC25A13, SLC27A4,
SLC35A4, SLC35B3, SLC35B4, SLC38A1, SLC43A2, SLC4A4, SLC7A11, SLC9A8, SLITRK6, SORBS2, SPHK2, SYT4, TFRC, THEM4, THNSL1, TIMMDC1, TJP1, TMEM209, TPI1P2, TRAK2, TRAM1L1, TRGC1, TRIM49D1, TTC3P1, TTF2,
TTPAL, TYSND1, UBLCP1, UHRF1, UNC5C, USP17L11, USP40, WARS1, WASHC5, WDR35, WDR5B, WDR81, WWTR1, ZBED10P, ZBED3, ZBTB24, ZC3H12C, ZC3H4, ZFP91-CNTF, ZMPSTE24, ZNF252P, ZNF365, ZNF37A, ZNF425, ZNF75A

Down-regulated or lower (250):
ABCA2, ABTB1, AC125232.1, ACADVL, ADAMTSL3, ADRA2C, AKAP12, AKAP17A, ALDOA, ALDOC, ALKBH5, ANKRD37, ARFGAP1, ARHGAP19, ARLN, ASB2, ATF3, BBC3, BCKDHA, BCL3, BCL6, BCL9L, BNIP3, BSDC1, CA9,
CALCOCO1, CAMSAP3, CARHSP1, CBX4, CCNI, CDC34, CDKN1A, CDKN1B, CDKN1C, CFAP251, CKB, CKS1B, CLDN4, CLEC3B, CLK3, CMB9-22P13.1, COXFA4L2, CRIP2, CRKL, CRY2, CSRNP1, CXXC5, DAPK3, DBP, DDAH2,
DDIT3, DGKD, DHRS3, DLG4, DNAJB2, DNASE1, DOT1L, DPYSL4, DSP, DUSP1, DUSP10, DUSP8, EDN2, EFNA1, EFNA4, EFNB1, ELF3, ENO1, ENO2, ENTPD2, ERO1A, ERRFI1, FAM162A, FAM177B, FAM193B,
FBXL16, FEV, FLCN, FLNA, FN1, FOS, FOSL2, FRY, FSCN1, FTL, GAD1, GADD45A, GADD45B, GADD45G, GAPDH, GATA2, GBE1, GCHFR, GDF15, GOLGA2, GOLGA2P10, GOLGA2P7, GPI, GPR153, GRB7,
H1-0, H2AC6, H2BC21, H2BC5, HDAC5, HES1, HES4, HILPDA, HK2, HLA-A, HLA-B, HLA-C, HLA-E, HSD17B14, HTR5A, IER5, IER5L, ING4, IRF1, IRF2BPL, IRF6, IRF7, JSRP1, JUN, JUND,
KDM4B, KDM6B, KIAA0319, KIAA2013, KISS1R, KLK4, KRT8, KYAT1, LASP1, LDHA, LOX, MAFF, MAP7D2, MB, MBD6, MEX3D, MFGE8, MIDN, MIF, MKNK2, MKRN1, MMP1, MMP24OS, MT2A, MYADM,
MYOD1, NDRG1, NECTIN4, NEDD9, NPPC, NR1D1, NXPH4, OPTN, OSER1, OVOL1, P4HA1, P4HA2, PBXIP1, PCGF2, PCP2, PDLIM2, PDZD4, PER1, PFKFB3, PFKL, PFKP, PGAM1, PGC, PGK1, PHF1,
PIM1, PLA2G2A, PLA2G4D, PLA2G6, PLOD1, POFUT2, PPP1R15A, PPP2R5B, PRAC1, PREX1, PROB1, PRPH, PTPRF, PTPRN, RAB26, RAB3A, RANBP10, REG4, RELA, RELT, RIOK3, RIPK4, RNASE4, RORC, RP1-37E16.12,
RP1-4G17.5, RP11-848G14.5, RRAS, SAT1, SCD, SCNN1B, SCNN1G, SDC4, SEMA6B, SERTAD1, SERTAD3, SFT2D3, SFXN3, SHMT2, SIDT2, SLC6A10P, SLC6A8, SPSB1, ST3GAL4, STBD1, SYNGR3, TBC1D10A, THAP3, TLE3, TLE6,
TMEM45A, TMEM59L, TMEM74B, TMSB10, TNIP1, TP53INP2, TSTD1, TUFT1, UBALD2, VEGFA, VEGFB, VKORC1, WASF2, WDR45B, XAB2, YPEL1, ZBTB16, ZBTB7B, ZC3H12A, ZFP36, ZFP36L1, ZMYM3, ZNF467, ZNF581, ZYX

Study: GSE154253
